Organism: Homo sapiens
Source: Enrichr library LINCS L1000 Chem Pert
Set type: genes differentially expressed after treatment with a drug or compound
Resource: https://clue.io/

Up-regulated or higher (19):
- CALB1 (calbindin 1)
- FASN (fatty acid synthase)
- FBN2 (fibrillin 2)
- FDFT1 (farnesyl-diphosphate farnesyltransferase 1)
- FXYD3 (FXYD domain containing ion transport regulator 3)
- GALNT7 (polypeptide N-acetylgalactosaminyltransferase 7)
- IDI1 (isopentenyl-diphosphate delta isomerase 1)
- IGFBP2 (insulin like growth factor binding protein 2)
- INSIG1 (insulin induced gene 1)
- MAP7 (microtubule associated protein 7)
- MECOM (MDS1 and EVI1 complex locus)
- MSMO1 (methylsterol monooxygenase 1)
- RAP1GAP (RAP1 GTPase activating protein)
- S100A8 (S100 calcium binding protein A8)
- SCD (stearoyl-CoA desaturase)
- SLC1A1 (solute carrier family 1 member 1)
- SLC6A8 (solute carrier family 6 member 8)
- TSKU (tsukushi, small leucine rich proteoglycan)
- TSPAN8 (tetraspanin 8)

Down-regulated or lower (13):
- PFKFB3 (6-phosphofructo-2-kinase/fructose-2,6-biphosphatase 3)
- PTX3 (pentraxin 3)
- CHIC2 (cysteine rich hydrophobic domain 2)
- MARCKS (myristoylated alanine rich protein kinase C substrate)
- CFLAR (CASP8 and FADD like apoptosis regulator)
- ANKRD10 (ankyrin repeat domain 10)
- KRT7 (keratin 7)
- MAP1B (microtubule associated protein 1B)
- SERPINE1 (serpin family E member 1)
- GLIPR1 (GLI pathogenesis related 1)
- PEG10 (paternally expressed 10)
- SERPINA3 (serpin family A member 3)
- PLOD2 (procollagen-lysine,2-oxoglutarate 5-dioxygenase 2)

Set: LJP009 A549 24H-BI-2536-3.33
